# DUSP1

Organism: Homo sapiens
Source: Harmonizome dataset LINCS L1000 CMAP CRISPR Knockout Consensus Signatures
Set type: gene perturbation
Association: gene-gene associations by differential expression of gene A following perturbation of gene B
Measurement: gene expression by L1000 assay

dual specificity phosphatase 1. The expression of DUSP1 gene is induced in human skin fibroblasts by oxidative/heat stress and growth factors. It specifies a protein with structural features similar to members of the non-receptor-type protein-tyrosine phosphatase family, and which has significant amino-acid sequence similarity to a Tyr/Ser-protein phosphatase encoded by the late gene H1 of vaccinia virus. The bacterially expressed and purified DUSP1 protein has intrinsic phosphatase activity, and specifically inactivates mitogen-activated protein (MAP) kinase in vitro by the concomitant dephosphorylation of both its phosphothreonine and phosphotyrosine residues. Furthermore, it suppresses the activation of MAP kinase by oncogenic ras in extracts of Xenopus oocytes. Thus, DUSP1 may play an important role in the human cellular response to environmental stress as well as in the negative regulation of cellular proliferation. [provided by RefSeq, Jul 2008] (NCBI Entrez Gene Database, 1843)

Increased expression (249):
CHAC1, HSPB1, ASNS, DYNLL1, HSPA1A, ATF3, HMGCS1, ASS1, AKR1C2, CA12, KRT14, FGFR1, HSPB8, PEG10, CCN2, DDIT3, EGR1, PPFIA1, RHOB, AKR1C1, CRCT1, DHRS2, RHOBTB3, PPP1R15A, RGS16,
SERPINB2, SPRR2B, SPRR1B, PELI1, KRT16, SPRR1A, MYC, THBS4, G0S2, MID1IP1, BTK, CTSZ, MGLL, SCD, AK1, AKR1B10, EZR, NR4A1, SQLE, SFN, STC2, ABHD4, SPRY4, RNPS1, TRIB3,
IFRD1, FOSL1, IL36G, KRT1, FBN2, SLC7A1, ME1, SLC7A11, SLC38A1, GULP1, MCM2, ALDH1A1, TIMP3, PXDN, CITED2, NEAT1, HBEGF, CCNA2, FGFBP1, KLK10, MTUS1, RND3, SERPINH1, PLIN1, CD55,
FLRT3, CAV1, EIF5, GAB2, ZBTB35, CILP, KLF6, KHDRBS3, CRYAB, PITX3, PLK2, CNTN1, CD36, DNAJA3, ZFAND5, AMOTL2, MYO6, GCH1, EMP1, SQSTM1, DHCR7, TUBA4A, LYZ, ZCCHC8, SYBU,
IER5, HSPA4L, KPNB1, TGM1, MED1, HMOX1, ASCL1, SERPINB5, AOPEP, REV3L, CKS2, BMP2, ELL2, GOLT1B, H2BC12, RABGGTB, TGFB3, LCN2, KLK8, AKR1C3, KLK5, GCLM, DDX39A, RPS6KA3, ADIPOQ,
LMO3, ECM1, ELANE, NCOA3, DNAJB2, AHNAK2, NRCAM, CDK11A, DUSP5, NPC1, TMBIM1, BTBD3, TRH, ATP2B1, KLK6, MEG3, STAM, FOXD1, MAGEA1, IL36RN, CA2, CEBPG, NSDHL, S100A12, LGALSL,
ZFP36, ABLIM1, TRIM29, DYNC1LI2, KLK11, NR4A2, TTC17, GAS6, HTR2B, NQO1, RGS3, UBR4, PERP, TES, EGR3, COXFA4L2, CNPY3, SCGN, OLFML3, SPRY2, IARS1, PSAT1, LCP1, CALCA, CSK,
PDZD2, MIR22HG, SLC7A5, PTPN13, ARL14, RCHY1, STAC, STXBP6, PGGHG, CD164, MEN1, UQCC1, CHIC2, CREB1, DUSP14, DSG3, SCNN1A, MSRB1, NPR2, RUNX1T1, TP53BP2, YARS1, PCSK2, CD34, SCD5,
ZMYND8, SPRED2, ARID4A, CEBPB, ALAS1, GAREM1, FABP5, DCHS1, IST1, CTH, TFRC, SPINK5, BHMT2, SNHG14, HNRNPDL, USP3, DDR2, RALA, SCEL, SYNE3, GARS1, EIF1AX, PSMC6, UGCG, CTSE,
DSG1, TPSAB1, CTSL, CDSN, SERPINB1, CRABP2, WAC, RARRES2, YTHDC1, CTSG, RAB1A, CCND1, CALML5, GRAMD2B, PPP2R5E, HOPX, TENT5A, OPHN1, BCL2L1, KMT5B, LARP1, MRPS30, PPP2CA, RIT1

Decreased expression (250):
ADO, GNAS, CSGALNACT1, NRN1, GPD1L, ADD3, FGFR3, RARRES1, SPARC, MSMB, TMEM158, PRKCA, GREB1, LGALS1, DAXX, CCL5, MYBL1, CPVL, NRGN, WNT5A, OLFM4, SORBS2, FUCA1, PLAAT4, CXCL12,
DPYSL3, EIF2S3, BPHL, JCHAIN, ALCAM, IDO1, ZFP36L2, TARP, CPS1, TXNIP, PLN, CTSK, IL7R, LUM, CASP2, LTF, BHLHE41, LINC00623, NUSAP1, CP, FABP1, SLC44A4, PCCA, CNP, GPM6A,
TFF1, ABHD10, GLUL, SH3BGRL, SPOCK1, SOX11, SMARCA2, PBLD, PCP4, NPY1R, SUCLG2, DEGS1, NKX3-1, PDZRN3, ARL6IP5, AKAP7, SEMA3C, PLGRKT, TIMM17B, KRT13, GZMA, TMSB15A, ADRA2A, COPS7A, TSPAN8,
CALD1, NFIB, SORD, ESD, ALDOB, SERPINI1, HNMT, PDLIM3, GZMB, PRKACB, KLRC3, PLPPR1, EFEMP1, MXRA7, XPNPEP1, PDE4B, PLA2G12A, FKBP5, EGR2, C4BPA, GRB7, UGP2, ANXA6, TNFSF13B, GALNT7,
IFIT1, NR2F1, DEFA5, ALDH4A1, DIAPH2, IFI16, IFI6, PRKD3, CBR4, SFRP1, HCRT, BAMBI, ST6GAL1, ECI2, PPP3CA, CSTF2T, ACTG2, SLC15A2, CAST, GANAB, GUCY1A1, HAT1, FKBP11, IMPDH2, RAMP1,
CXCL5, THYN1, CRELD2, MAN1C1, MAF, CCDC47, FOXA1, GSN, PADI2, CHN2, IFI44, TST, A2M, CENPU, RGS10, CRYBG1, GSDME, SRPX, DDX60, DOCK4, CD1E, UMOD, DPEP1, PDE4DIP, HLA-DQA1,
QPCT, ANPEP, CAPG, PHF20, DEFA6, TMEM255A, PARP8, GNPTAB, PDE9A, CTSW, E2F2, CCNF, CCL21, TPD52, C1orf115, GNMT, PLA2G7, CADPS2, RLIG1, NT5E, CEP68, EIF5A, MT1F, FHL1, PCYOX1L,
GSTT1, SSX2IP, ITPR1, IFT25, SLC12A1, PSMB8, PLA2G4A, ACSM3, MAN1A2, LY6E, PIK3R1, ACP3, KLRK1, CYP1B1, SERPINB6, PDP1, GNLY, KMO, DCXR, PLCL1, PCSK1N, ENPP4, PCOLCE2, MAP7, TMPRSS2,
CRIP2, ARNT2, MYCL, FAM3C, TUBA1A, MYH11, MAP3K5, MMP7, PNMA8A, LRIG1, CDC45, PALLD, DPYD, PPM1H, NKG7, PHB2, PCLO, RAB40B, SLC5A6, TOR3A, DEFB1, GLUD1, PTPRO, SKP2, TTC3,
SH3YL1, TPM2, CRYM, CCDC22, GCAT, APOBEC3G, ZNF395, FGF13, NCOA4, FGFR2, FAAH, AGBL5, ERLIN1, PPP2R5C, KLK2, SERINC5, HS3ST1, TAPBP, SLC1A1, SEMA5A, SARAF, SMARCA1, GALNT3, STT3A, CSPG5

Link: https://ncbi.nlm.nih.gov/gene/1843
